# FOXD4L6 SIRNA T47D HUMAN GSE79586 RNASEQ UP

Organism: Homo sapiens
Source: ChEA3 benchmark signatures
Content: genes that go up after a single transcription factor is knocked out, knocked down or overexpressed (GEO study)

Genes (401):
WNK1, TPP1, GNB4, FZR1, ARPC3, PDZK1, DDB1, NPEPPS, ATP5F1C, HNRNPH2, NOMO2, PTK2, RPS13, NACA, IL6ST, REEP5, SERINC1, WWP1, LAMP2, PSMC6, TPT1, DDX5, YAP1, CTNNA1, CALM3,
LYPLA2, DYNC1H1, RPL19, YWHAZ, EIF4G1, DICER1, HUWE1, CAMSAP2, RAB1B, ATP5F1A, NFE2L1, CFL1, FMN1, KIF3B, TM9SF2, HNRNPC, NHERF1, CSNK2A2, BLTP2, EIF3L, RPL41, GSE1, ALDOA, EIF6, COPA,
TUBA1A, RPL7A, ZBTB38, VDAC1, ARFGEF1, NPM1, FHL2, NBR1, COPS2, JUP, VCL, HECTD1, RNASE1, PRLR, PICALM, RPS14, LAPTM4B, ERLIN2, RPS6, TOP2B, DCTN5, RPS27A, POLDIP2, CCNG1, FKBP5,
COL12A1, VPS41, DNAJB6, YME1L1, STC2, ACTR1A, MORF4L1, LDHA, ESR1, RPL35, CA12, RPL23AP42, RNF14, EIF3H, GNAS, SRRM2, CRKL, CTSB, PNRC2, FRS2, EIF2AK2, HIF1AN, GNPDA1, EIF3E, TWF1,
ESRP1, B4GALT1, UBE2Z, EZR, ADD1, RPS3A, FXR1, GPR107, NDUFB5, RPS18, DCTN2, KDM5B, RDH11, APP, PIP4K2C, GDI2, DDX17, SEPHS2, SEL1L, SUB1, ERBB3, DYNLL2, DCTN4, ZNF24, RPL26,
PLOD2, UBE2V1, KRT19, RNF10, F11R, ATXN7L3B, ATP6V1G1, SPTLC2, GOLM1, EFR3A, TMBIM6, SNRNP200, OLFML3, RHOC, IGF2R, ANXA2, RPS4X, HSPD1, CSDE1, CLCN3, TFRC, KRT18, HSP90AA1, GREB1, SQSTM1,
SERP1, FLNB, NOMO1, AP2B1, WWC3, CTSA, SETD7, HSPB8, CHORDC1, LRRC59, PJA2, RAB11FIP1, RAPGEFL1, HSPA5, ESRP2, EEF1A1, PRKAR1A, HOMER2, CDV3, ADAM9, COX6A1, YWHAB, EIF3I, RPL7, HSPA9,
SDHC, ARHGEF12, RPL5, TAGLN2, MAP6D1, ST13, BTN3A3, SEMA3C, NSF, STX3, CCT3, USP9X, RPL32, CTDSP2, AMFR, UBQLN4, GHITM, EEF1G, PSMD11, RPS29, TNKS2, MYH9, CCDC6, AFF4, CCT7,
SPTAN1, NRIP1, RPL15, ERBIN, DDX3X, EIF3CL, IPO7, KCNN4, PTGER3, RAB7A, ANKRD52, CXCL12, TMED10, PSMD2, RPL6, CAPRIN1, AP2M1, CLIP1, RPS7, EIF2S1, ARL3, EIF4B, CLU, LRRN3, ETFA,
PAFAH1B1, RPS10, EIF4G2, NCAM2, TMEM87B, ARHGAP1, YWHAG, RSL24D1, RPL14, NCOA4, ABAT, S100A10, CCNI, GRB2, WIPI1, UBC, PGK1, RBBP7, PDCD6IP, RPS24, DSP, CANX, JAK1, STT3A, MT-ND2,
TOMM70, SERBP1, PPP6C, MYOF, ABCC11, XBP1P1, SON, UBE2D3, EFTUD2, SEC62, MT-ND3, ILF2, ZFP91, HNRNPU, CALM2, PRDX1, AHNAK, LIN28A, MT-ATP6, RPL23, PRKAR2A, SUDS3, PLK2, PSMA6, H1-0,
SRP72, ZNF664, STIP1, KRT8, ARHGAP35, CTNNB1, DUSP3, MCCC2, SKP1, RAB18, FNDC3B, TM9SF3, ACTG1, CCDC47, ELOVL1, SEC24C, RPL17, PRKAG1, SLC40A1, DDAH1, PTPRJ, BZW2, GTF2I, ACTR2, CCT8,
COPS5, PGD, SLC6A6, MICB, MGP, ABCA12, FKBP4, SRPRA, PSME4, CTNND1, PPP1CB, NQO1, VPS33A, PTPN11, KDM2A, CCT2, ACTB, GBF1, AGR2, GNS, GOLGA4, SELENOT, PIK3R1, PKM, RPL7L1,
GNAI3, PDCD4, UTRN, IQGAP1, HSP90AB1, CRK, KRT80, GARS1, KIAA0319L, DIABLO, DSTN, RPSA, EEIG1, NRBP1, GALNT18, GPRC5C, SLC7A5, RPL35A, RBM24, VAV3, BNIP3L, CLTC, ENO1, YWHAE, TMT1A,
KIF13A, TMEM167A, MUC1, RACK1, RPL27, CRABP2, GBA1, ARF3, COPB2, PCYOX1, ANXA7, S100A11, ATP6V0E1, CNOT12, SPINT1, GFM1, PRRC2C, COXFA4, TMSB4X, CAND1, HNRNPK, FTH1, RPL37, RPL31, RPS11,
MBTPS1, CLIC1, GXYLT1, USP34, NDUFB4, ADAM10, RPS27, ELF5, PCBP1, KDM1B, MGST1, TPBG, KCNK6, DCAF6, PPP1R2, LASP1, ALCAM, IPO8, PIGS, ENAH, ERGIC2, CYB561, RPL4, RPL30, TPM3,
UBA1
